Organism: Homo sapiens
Source: Enrichr library LINCS L1000 Chem Pert
Set type: genes differentially expressed after treatment with a drug or compound
Resource: https://clue.io/

Up-regulated or higher (24):
TAF4, GMFB, HUS1, SASH3, HUNK, AKR1C3, ABR, TBC1D1, GBE1, HAVCR1, RTN3, GOLGA1, PCBD1, IL16, CDC25C, ADRA1A, ALPG, CEP104, ARIH2, DTNA, DNMT1, IPO7, NCAPD2, TM4SF1

Down-regulated or lower (32):
- ABHD5 (abhydrolase domain containing 5, lysophosphatidic acid acyltransferase)
- ACO2 (aconitase 2)
- ACTL7A (actin like 7A)
- ADCY2 (adenylate cyclase 2)
- APBA1 (amyloid beta precursor protein binding family A member 1)
- ARHGAP22 (Rho GTPase activating protein 22)
- ARIH1 (ariadne RBR E3 ubiquitin protein ligase 1)
- ASAP3 (ArfGAP with SH3 domain, ankyrin repeat and PH domain 3)
- ASMT (acetylserotonin O-methyltransferase)
- BMP10 (bone morphogenetic protein 10)
- C1orf35 (chromosome 1 open reading frame 35)
- C5 (complement C5)
- CACNB1 (calcium voltage-gated channel auxiliary subunit beta 1)
- CAD (carbamoyl-phosphate synthetase 2, aspartate transcarbamylase, and dihydroorotase)
- CEP85 (centrosomal protein 85)
- CGREF1 (cell growth regulator with EF-hand domain 1)
- CLDN15 (claudin 15)
- CLDN7 (claudin 7)
- CLPP (caseinolytic mitochondrial matrix peptidase proteolytic subunit)
- CPN2 (carboxypeptidase N subunit 2)
- CPS1 (carbamoyl-phosphate synthase 1)
- CYP51A1 (cytochrome P450 family 51 subfamily A member 1)
- DENR (density regulated re-initiation and release factor)
- DHRS2 (dehydrogenase/reductase 2)
- DR1 (down-regulator of transcription 1)
- EIF4ENIF1 (eukaryotic translation initiation factor 4E nuclear import factor 1)
- FBLN1 (fibulin 1)
- HFE (homeostatic iron regulator)
- IGFBP3 (insulin like growth factor binding protein 3)
- ILK (integrin linked kinase)
- KIF14 (kinesin family member 14)
- NRP1 (neuropilin 1)

Gene set: CPC006 PC3 6H-fti-276 trifluoroacetate-10.0
